# raloxifene-6235

Organism: Homo sapiens
Source: Harmonizome dataset CMAP Signatures of Differentially Expressed Genes for Small Molecules
Set type: small molecule perturbation
Association: gene-small molecule associations by differential expression of gene following small molecule perturbation
Measurement: gene expression by microarray

Increased expression (98):
ADCY6, AKR1C1, ALDH4A1, ARFGEF2, ATM, ATP8B2, BAX, BTG2, C22orf46P, CAVIN1, CCNO, CD8B, CDH10, CHKB, CORO7, CRYBG3, CTSF, DDIT4, DOCK5, ECE1, EDEM3, ELOA2, FAAH, FLCN, FOXN2,
GRM8, GUSBP3, HMGCS1, HMOX1, HNF1A, HOXA6, IBSP, IL1R1, INSIG1, ITPKB, JRK, JUND, KDM8, KLHL24, KRT14, KRT19P2, LPIN1, LRRC14, LSM14B, MAP1B, MARK4, MID1, MINDY3, MMP19, MPPE1,
MSR1, MUL1, MXD4, N4BP1, NDUFA5, NR3C1, OTUD3, OVOL1, PCDH11Y, PCGF2, PDE4DIP, PDGFA, PDK4, PILRA, PIP5K1A, PLCH1, PPP5C, PRR4, RELB, RIMS2, RNF24, RNF39, RPS3A, SAMD4A, SAMD9,
SEMA6A, SIK2, SLC7A1, SNCG, SOS2, SP100, SPAG8, SUGP1, SYNJ2, TFPI, TIMELESS, TK2, TMEM63A, TRIM62, TTLL5, UBE3A, UBTD1, UBXN1, ULBP2, WDR1, WNT10B, ZFYVE9, ZNF862

Decreased expression (100):
- ABCA11P (ATP binding cassette subfamily A member 11, pseudogene)
- ADAM15 (ADAM metallopeptidase domain 15)
- ASB9 (ankyrin repeat and SOCS box containing 9)
- AXIN1 (axin 1)
- BMAL2 (basic helix-loop-helix ARNT like 2)
- C1orf35 (chromosome 1 open reading frame 35)
- C2CD2 (C2 calcium dependent domain containing 2)
- C9orf40 (chromosome 9 open reading frame 40)
- CCND1 (cyclin D1)
- CISH (cytokine inducible SH2 containing protein)
- COCH (cochlin)
- CRCP (CGRP receptor component)
- CTNNBL1 (catenin beta like 1)
- CXCL12 (C-X-C motif chemokine ligand 12)
- DDX54 (DEAD-box helicase 54)
- DNAJC24 (DnaJ heat shock protein family (Hsp40) member C24)
- DNM1 (dynamin 1)
- DYNC2H1 (dynein cytoplasmic 2 heavy chain 1)
- ECHDC3 (enoyl-CoA hydratase domain containing 3)
- EGR3 (early growth response 3)
- EVPL (envoplakin)
- EXOC5 (exocyst complex component 5)
- EYA2 (EYA transcriptional coactivator and phosphatase 2)
- FJX1 (four-jointed box kinase 1)
- FOSL1 (FOS like 1, AP-1 transcription factor subunit)
- FPGS (folylpolyglutamate synthase)
- GALNT14 (polypeptide N-acetylgalactosaminyltransferase 14)
- GDAP1 (ganglioside induced differentiation associated protein 1)
- GJA1 (gap junction protein alpha 1)
- GMEB1 (glucocorticoid modulatory element binding protein 1)
- GSTT1 (glutathione S-transferase theta 1)
- GTF2I (general transcription factor IIi)
- HPS6 (HPS6 biogenesis of lysosomal organelles complex 2 subunit 3)
- HPSE (heparanase)
- IFNGR2 (interferon gamma receptor 2)
- IGFBP4 (insulin like growth factor binding protein 4)
- IL17RB (interleukin 17 receptor B)
- INO80D (INO80 complex subunit D)
- ISG15 (ISG15 ubiquitin like modifier)
- KLF10 (KLF transcription factor 10)
- KLHL21 (kelch like family member 21)
- KRT13 (keratin 13)
- LYPLA2P1 (LYPLA2 pseudogene 1)
- LZTR1 (leucine zipper like post translational regulator 1)
- MACROH2A2 (macroH2A.2 histone)
- MANEA (mannosidase endo-alpha)
- MED9 (mediator complex subunit 9)
- METTL1 (methyltransferase 1, tRNA methylguanosine)
- MOCS2 (molybdenum cofactor synthesis 2)
- MORC3 (MORC family CW-type zinc finger 3)
- MPPED2 (metallophosphoesterase domain containing 2)
- MREG (melanoregulin)
- MSANTD2 (Myb/SANT DNA binding domain containing 2)
- MXD3 (MAX dimerization protein 3)
- MYBL1 (MYB proto-oncogene like 1)
- MYC (MYC proto-oncogene, bHLH transcription factor)
- NPY1R (neuropeptide Y receptor Y1)
- NPY5R (neuropeptide Y receptor Y5)
- NR1D2 (nuclear receptor subfamily 1 group D member 2)
- OR7E47P (olfactory receptor family 7 subfamily E member 47 pseudogene)
- PCOLCE2 (procollagen C-endopeptidase enhancer 2)
- PDZK1 (PDZ domain containing 1)
- POLR1B (RNA polymerase I subunit B)
- POLR3K (RNA polymerase III subunit K)
- PRR7 (proline rich 7, synaptic)
- PUM3 (pumilio RNA binding family member 3)
- RAPGEFL1 (Rap guanine nucleotide exchange factor like 1)
- RASGRP1 (RAS guanyl releasing protein 1)
- RECQL4 (RecQ like helicase 4)
- REEP4 (receptor accessory protein 4)
- RGP1 (RGP1 partner of RAB6A GEF complex)
- RIPPLY3 (ripply transcriptional repressor 3)
- RNF19A (ring finger protein 19A, RBR E3 ubiquitin protein ligase)
- RNF31 (ring finger protein 31)
- RPIA (ribose 5-phosphate isomerase A)
- RRS1 (regulator of ribosome synthesis 1)
- SAV1 (salvador family WW domain containing protein 1)
- SKA1 (spindle and kinetochore associated complex subunit 1)
- SLC27A6 (solute carrier family 27 member 6)
- SLC67A1 (solute carrier family 67 member 1)
- SMYD5 (SMYD family member 5)
- STC2 (stanniocalcin 2)
- SULF1 (sulfatase 1)
- SUPT5H (SPT5 homolog, DSIF elongation factor subunit)
- TAF15 (TATA-box binding protein associated factor 15)
- TCTN1 (tectonic family member 1)
- TGDS (TDP-glucose 4,6-dehydratase)
- TMC7 (transmembrane channel like 7)
- TMEM164 (transmembrane protein 164)
- TTLL12 (tubulin tyrosine ligase like 12)
- TWNK (twinkle mtDNA helicase)
- UBXN6 (UBX domain protein 6)
- XYLT2 (xylosyltransferase 2)
- ZNF276 (zinc finger protein 276)
- ZNF586 (zinc finger protein 586)
- ZNF668 (zinc finger protein 668)
- ZNF787 (zinc finger protein 787)
- ZNF816 (zinc finger protein 816)
- ZNF83 (zinc finger protein 83)
- ZNHIT2 (zinc finger HIT-type containing 2)
